Organism: Homo sapiens
Source: Harmonizome dataset NIBR DRUG-seq U2OS MoA Box Gene Expression Profiles
Set type: drug perturbation
Association: gene-drug perturbation associations by differential expression of gene following drug perturbation
Measurement: gene expression by RNA-seq

Increased expression (70):
- KISS1 (KiSS-1 metastasis suppressor)
- TGM2 (transglutaminase 2)
- HDAC5 (histone deacetylase 5)
- ATP6V0B (ATPase H+ transporting V0 subunit b)
- MYL2 (myosin light chain 2)
- SERTAD1 (SERTA domain containing 1)
- HMGA1 (high mobility group AT-hook 1)
- IFITM3 (interferon induced transmembrane protein 3)
- PHC2 (polyhomeotic homolog 2)
- SAA2 (serum amyloid A2)
- RPL18A (ribosomal protein L18a)
- HRNR (hornerin)
- SYTL3 (synaptotagmin like 3)
- GOLT1A (golgi transport 1A)
- PLK5 (polo like kinase 5 (inactive))
- TSPAN4 (tetraspanin 4)
- FDPS (farnesyl diphosphate synthase)
- FXYD5 (FXYD domain containing ion transport regulator 5)
- VCX (variable charge X-linked)
- RBAK-RBAKDN (RBAK-RBAKDN readthrough)
- LRRC8A (leucine rich repeat containing 8 VRAC subunit A)
- MFGE8 (milk fat globule EGF and factor V/VIII domain containing)
- FUOM (fucose mutarotase)
- SCD (stearoyl-CoA desaturase)
- ZFYVE19 (zinc finger FYVE-type containing 19)
- ABHD14A-ACY1 (ABHD14A-ACY1 readthrough)
- NEDD4L (NEDD4 like E3 ubiquitin protein ligase)
- ACOT1 (acyl-CoA thioesterase 1)
- ARHGAP22 (Rho GTPase activating protein 22)
- MFSD2B (MFSD2 lysolipid transporter B, sphingolipid)
- SCG5 (secretogranin V)
- MT2A (metallothionein 2A)
- TRAF4 (TNF receptor associated factor 4)
- CDH4 (cadherin 4)
- ABHD4 (abhydrolase domain containing 4, N-acyl phospholipase B)
- SPHK1 (sphingosine kinase 1)
- SSR4 (signal sequence receptor subunit 4)
- EFR3B (EFR3 homolog B)
- SELENOW (selenoprotein W)
- THOC6 (THO complex subunit 6)
- DHCR7 (7-dehydrocholesterol reductase)
- TWF2 (twinfilin actin binding protein 2)
- LINC02762 (long independently transcribed non-coding RNA 2762)
- TNIP1 (TNFAIP3 interacting protein 1)
- CATSPER1 (cation channel sperm associated 1)
- ACOT7 (acyl-CoA thioesterase 7)
- MYL6 (myosin light chain 6)
- ZNF597 (zinc finger protein 597)
- HGS (hepatocyte growth factor-regulated tyrosine kinase substrate)
- NUDT16 (nudix hydrolase 16)
- TM4SF1 (transmembrane 4 L six family member 1)
- SLC7A8 (solute carrier family 7 member 8)
- FSTL3 (follistatin like 3)
- AGTRAP (angiotensin II receptor associated protein)
- DHCR24 (24-dehydrocholesterol reductase)
- MDFI (MyoD family inhibitor)
- LRRC75A (leucine rich repeat containing 75A)
- S100A9 (S100 calcium binding protein A9)
- RABGGTA (Rab geranylgeranyltransferase subunit alpha)
- METTL27 (methyltransferase like 27)
- SLC43A1 (solute carrier family 43 member 1)
- ITGB5 (integrin subunit beta 5)
- RNF145 (ring finger protein 145)
- ST7L (suppression of tumorigenicity 7 like)
- MVD (mevalonate diphosphate decarboxylase)
- NPDC1 (neural proliferation, differentiation and control 1)
- NTMT1 (N-terminal Xaa-Pro-Lys N-methyltransferase 1)
- RPS15 (ribosomal protein S15)
- AUP1 (AUP1 lipid droplet regulating VLDL assembly factor)
- SH2D5 (SH2 domain containing 5)

Decreased expression (1851):
ANP32B, EXT2, TIMP3, WBP11, AQR, INTS10, PVR, GAR1, ZNF207, ZNF302, SPAG5, NES, PFDN6, ZNF655, RNASE3, TENT5B, SURF6, DDX42, JPT1, PIF1, ASPHD2, NPM1, GART, CPSF7, NEFL,
DNAJC5, BMS1, TAF11, RNF7, EIF2D, RRM2, TPM1, PLEKHG4, RBM19, TXNL1, FANCD2, NSUN2, XRCC5, EDC3, MED28, ST13, OGDH, HNRNPA2B1, NUP85, DCPS, HADH, AK1, HNRNPR, SDCBP, COL6A1,
MTG2, LLPH, CETN2, SACK1D, MIA3, POMGNT2, DDX1, PGAM5, PRKAG1, ACSF3, C1QBP, NCBP1, DHRS2, RXYLT1, CARS2, DPYSL3, BFAR, ARL8B, TAF9, POP5, MEA1, CSTF3, ERCC3, CFLAR, COX7B,
EXO5, MCM3, DUSP8, LTO1, DENR, BORCS5, RBM8A, CNN3, HNRNPD, ANXA7, DYNLL2, TIMM17A, RWDD1, KCTD2, STX3, EIF4A3, DNAJA1, FAM168B, SNUPN, COG5, PPT1, IPO9, ZRANB2, STN1, KCTD10,
PRPSAP1, LRRC57, RAP1GAP2, FRMD5, PAPOLA, MED20, TGOLN2, EWSR1, TBC1D1, RNF34, MAP3K20, CLIC4, PFDN1, TRO, ACTR10, NCOA3, TMEM50A, HSPA1A, RANBP9, HNRNPAB, CANT1, ASRGL1, MAGED1, HSPA8, CTBP1,
UPK3BL1, WTAP, ANXA2, ZPR1, YIPF6, MIDN, COA8, COL1A1, SMURF1, ZNF740, ERH, PTPN14, ITFG2, MAGEA8, MBTPS1, SYNCRIP, GPN1, TMSB15B, SNRPG, ORC6, POFUT1, TUBB2A, PIP5K1A, RIOX1, SALL2,
SEH1L, YY1, POTEF, PSMC2, RBM12, HPS4, DHX57, SETDB1, LAMP2, CHD1L, MPHOSPH6, GPRC5A, ZFP64, VPS39, YWHAQ, CDK1, FXR2, RHOQ, HSPA9, SKI, EFR3A, MKI67, CRMP1, NT5C2, LUC7L3,
HMGN4, RPL17-C18orf32, AATF, NTPCR, NUP93, EIF4E2, GMPPA, HSD17B10, IRF2BP2, SMPD1, GLT8D1, DCTN6, PARN, RAN, DNAJB1, MAPK8IP1, STX8, DMAC2L, MRPS9, CDKN3, ENO3, RUVBL1, RHEB, TOE1, ORC5,
SLC61A1, TTC5, DDX24, PTPRM, YBX3, PFKP, FKBP9, NEURL1B, SP3, NABP2, TUBA1C, KRTAP2-3, MED8, DPY19L1, CDK2, MAPK1, MAD1L1, VAMP3, CNN1, HOOK3, YAP1, TRIM25, SNX12, RBIS, STK24,
AP3M1, MATR3, RNF115, SAP30BP, PIDD1, MAGEF1, RAB27A, CUL9, ATP6V1D, CENPW, LETM1, POP7, HDLBP, CHD8, MON1A, AJUBA, WDR45B, SURF2, TMED9, ASH1L, IFT38, PATZ1, PIGBOS1, HINT1, RBM3,
GLS2, LAMB3, RBM28, KCNJ3, DCUN1D5, TUBB6, STX18, LOXL2, MAPK1IP1L, MCUR1, ZC3H15, GLIPR2, PSMD7, PRMT7, KIF23, EIF5B, PPP3CA, LRRC23, USP39, EDN2, CDC42BPA, CALCOCO2, RABEP2, COPS5, DYNLT1,
TBCC, PLK2, SRSF8, PWP2, RHOB, NSF, FBXO22, RPL7, XPO1, PITPNB, MTMR3, GNB1, LSM14A, CYTL1, BCLAF1, BAIAP2L1, EPB41L3, YBX1, RBMXL1, XPC, ZMYND19, PNRC2, TOR1B, AFG3L2, PRDX1,
SDF4, CHD4, HEXIM1, RNPS1, NDN, ATAD3B, METTL2A, DYNC1LI2, GLOD4, GFM2, ARAF, GATD1, S100A10, NDUFAF8, ZCCHC17, UBE2L6, GGT1, SNAP29, SERBP1, CSNK1G1, SARAF, SHCBP1, ALKBH3, FAM120AOS, CISD2,
CNOT8, TRAIP, SLC35E3, PIGC, FTL, EBPL, SMYD5, NOTCH1, USP47, ZNF664, GAREM2, CRTC3, NCAM1, PCNA, LAMC1, APLP2, JMJD6, TAF1D, DKC1, MAGEA3, TRIP13, GGA1, DEDD, RPS4X, TIPIN,
RBBP7, RXRA, OXCT1, SMIM10L1, ILF2, BMPR2, CCT6A, SMARCD3, COX17, STK40, MANF, MAP1LC3B2, AHSA1, UBE2V2, BTN3A3, ARFGAP3, MRGBP, TMED5, CPSF6, AURKAIP1, SPOUT1, GPX8, LDHB, MCAM, SH3BP2,
HOXB3, GXYLT2, GNAS, C9orf78, TFCP2, VPS8, SEMA4C, HSPB1, XAGE1A, GINS1, ADI1, SIRAL2, PPM1M, HACD3, LINS1, SETD7, LRRC47, CCDC134, ITM2B, DDR1, DDB1, ZNF74, MANEAL, CLDN4, RNASEH2C,
GNL3, CNDP2, GORASP2, DDX55, MAGEA4, BAK1, COX6C, FBXL19, SRRM5, VIM, PCMT1, GRK3, MICAL3, CAPZA1, GNA11, KDM5A, RABL2A, TCTN2, KPNB1, TYMS, CTCF, CXADR, ADCY8, DNAL1, LRRC37B,
CERK, SF3B6, HOXB13, RHOA, TCP1, MSL1, TMEM243, UQCRFS1, ZNF516, AHNAK, NBPF1, ARL6IP1, IFNAR1, SEPHS1, MRPL3, PLA2G12A, IGSF9, TOB2, KIF20A, SHB, METTL22, CRTC2, C1QTNF12, GPRC5C, TFE3,
NDUFV2, SGCE, NONO, PLD3, BUB1B, NPPC, SERPINE2, ZDHHC18, MSRB3, OCIAD1, DECR2, EXOSC3, TOP2A, ARAP1, TUBA1B, TRIR, POLG2, SLC30A1, NUDC, POLE3, ALDH9A1, NFATC3, NME1-NME2, PIAS3, MZF1,
PHF20L1, UQCRHL, WDR73, MRTO4, PTPMT1, SPARC, OSBP, COQ5, UBFD1, TTL, PEX2, ZBTB42, SUPT4H1, SUPT7L, FBXO44, CBX1, CLU, NCOA5, PHLDB2, PTCD3, CMAS, TOP2B, SLC35A5, COG4, DDX23,
COMMD2, ZNF71, MLLT1, AK4, MYCBP2, GPANK1, SEC13, TCP11L1, IKBKE, MAGT1, POLR2K, NIPSNAP3A, DYM, KCNH8, COLGALT1, ZMIZ1, ATAT1, DPEP3, CDCA7L, IGHMBP2, PEA15, ANKH, ARL6IP5, SEC11C, PSMD4,
MAGEA11, MEX3A, FGFR1, YWHAE, MAFA, COL12A1, POLR3A, ATP6AP1, ATG10, RAB5IF, TNPO2, MKRN2, CRTC1, NSD3, ARF4, SLC44A2, SUPV3L1, PRKCA, RECQL4, TMED1, AXL, STRIP1, CHCHD2, KLC3, CTNNAL1,
SEC14L2, PCLO, TCTA, AAGAB, MARVELD1, EEF2, AAMP, EIF4H, DDX10, COX11, EIF4G2, DUSP12, AK8, ZWILCH, ADORA2B, SFTPA2, PRELID3B, CYB561, USP13, SFT2D3, PCLAF, MDK, IPO5, EIF3J, IARS2,
DEF8, BCL2L11, ATXN7L3B, EDEM1, FAM20C, BEST1, GNB1L, WASHC2A, MAPKAPK5, EIF2B1, EED, PLTP, TOMM22, CRK, CHEK1, TFDP1, SUDS3, VTI1B, PPP1R8, HDAC1, PBX3, DNMT1, TMEM107, PPP4R1, DDTL,
PPA1, LRPAP1, TAF15, MCCC2, SLC46A1, NANS, RNF8, VDAC3, CLPB, TRRAP, LPIN2, RPS8, DCAF4, WDR3, CDK5RAP1, UBE2F, RAB3GAP1, DERL2, AMOTL1, RSBN1L, MYH10, ATP5PF, MED21, MAGEA1, KPNA2,
ECD, RAB7B, TMEM11, TBC1D7, IKBIP, TCEA1, CMC4, RPS23, STMN1, SCAF1, BIRC5, KRT75, EIF4B, ITGA7, RRP7A, ARHGAP35, PRRT3, COPB1, EIF1, NDUFA13, CAND1, FOSL1, BLOC1S4, ANO8, PSMB7,
CTNNBL1, TRUB2, FTH1, PTDSS1, TMA7, BTBD10, NCKAP1, PSMD8, PLS3, ZNF48, TM2D2, SLC9A1, SPTLC1, EID2, GEMIN2, EPS8L2, ACTG1, REXO2, TCF25, RNASE1, SND1, LRRC14, ABCF3, GPSM2, HNRNPLL,
PCNP, SMURF2, PSMC3, HOOK2, SAMD11, SEMA3B, SF3A3, TMEM230, PPP1R11, TMX4, MRPL20, UNG, CCDC174, TUSC1, EIF6, SIRT7, DUSP22, PWWP3A, PBRM1, DNAJB6, CTR9, INPP4A, NSMCE4A, EIF3C, OS9,
GCLM, INSIG2, SRP14, DERA, DCTN2, NSUN4, DCAF5, BCCIP, ZNF529, PHLDA1, STX7, ADO, CCZ1B, DGUOK, TYRO3, MED9, PLAA, FBXO9, RNMT, BRD8, GNAI3, HDAC2, MYT1, RFLNB, ATIC,
MED14, IMPDH1, GTF2IRD2B, PYURF, MAGOHB, UGGT1, UBQLN1, ESYT1, INPPL1, SAFB, CCT8, CDC42EP4, TUBB4B, PHETA2, MOB4, SIRPA, ADGRG1, RPS20, VDAC2, VOPP1, CKAP4, SLC7A1, EIF2S1, ORMDL1, TARDBP,
GMCL1, PLPBP, TFIP11, PDLIM3, WIZ, RAB2A, RPS27A, SLC12A4, NREP, EIF2AK2, CROT, SUPT16H, MRPS16, ELMO3, ASB8, ATF3, DDX19B, PTBP1, TNPO1, SUGT1, ARID3A, CDC27, CCT2, SLITRK5, RRAGC,
CCDC34, POLR2J3, DUSP18, GRPEL2, RPA3, ZNF3, CACYBP, PELP1, IWS1, CAPRIN1, RFK, CMBL, AIF1L, LAMB1, MAPK14, CLIC3, CDC16, ARID1B, HYLS1, ACTR3, NUDT19, ZCCHC3, CHCHD7, GALNT14, PRR7,
PSMB5, EEF1A2, DHX38, HMBOX1, MLXIPL, PIGW, PNPT1, UROD, RPUSD4, SLC35E1, TUBD1, CEP76, PKM, ANKRD11, MAPKAPK2, FCF1, GTPBP4, MRPL53, DFFA, ATP5MG, ZNF384, REV1, MELK, MYO9B, RNF169,
CCT7, YPEL5, CIAO3, NTM, ARPC1A, STAU1, SOWAHC, MED30, EIF3I, UBE2G2, NUDT15, CSDE1, STK4, PTK7, THOC3, PEX10, BOLA2B, COL5A1, TSC2, TLK2, LMNB1, DR1, NPR2, STAU2, PSMA3,
AFAP1L1, CYB5D2, CLIP3, STT3B, TRMT112, MPV17L2, TMEM138, TSR1, TMEM9B, DDX5, TOR3A, RRBP1, UBE2M, KIRREL1, HMOX2, RBM4B, TMEM43, SF3B1, RBM6, PIAS1, FAM241B, EIF3B, PSMD12, MCC, CDCA3,
SHQ1, RBL1, TBK1, AP4B1, PFDN4, RPAIN, RAI1, ANKRD2, TLN1, SGCB, UBAP1, UBE4B, WWC2, FNBP1, DYSF, FASTKD2, RPS27L, RAB6B, PDCD6IP, LRIG3, RNF121, WNT5A, TRIM37, DUSP3, KCTD14,
CSNK1A1, GNPTAB, KMT2E, BYSL, GTSE1, DTNB, SF3A2, MAGEA12, SDC1, JUN, TYW2, FAR1, GTF2E2, TSR3, USP46, NOP2, PCNX1, SOD1, AGPAT5, DDX46, FIZ1, TOMM7, ATP6V1E1, TMEM69, CHST10,
WWC1, RPTOR, TPM2, BCL9L, ADIPOR1, ATG2A, DCAF10, SIK2, L3MBTL2, STAT1, JMJD7-PLA2G4B, ZNF667, SLBP, GTF3A, PAGE2B, TAGLN2, LRIG1, TFDP2, PDLIM7, CCDC6, SMG1, PUS1, C6orf89, KIAA1671, PMEPA1,
TMEM106B, MCL1, RTCA, PNN, ARHGAP19, ALYREF, MRM2, SRPK2, RAP2A, CDCA8, RRAS2, KIF5B, E2F7, CNN2, CLDN12, TULP3, FOXS1, GAS2L1, VCP, EPHX1, CDCA5, INTS4, PDIA6, BTF3L4, CES2,
HOXC13, TMEM200C, LZTS3, C21orf91, RAB1A, NACA, DERPC, TXNDC5, OSTC, FBXO7, ZNF668, ITGB3BP, TWSG1, NCOR1, ECSIT, MKKS, ATF7, SMIM20, IL18BP, RAD51C, TUBB, GABPB1, ENTPD4, LIN7C, SNX5,
LFNG, PNPO, ARG2, CRELD2, NAA60, SPG21, VMA22, EEF1B2, TAOK1, PPDPF, GALNT10, TMEM18, ARMCX3, MFN1, HNRNPA1, MTDH, DCP1A, COASY, CTF1, ADCK5, PPM1B, VAPA, HYAL3, ASCC3, TRIM28,
PANX2, MCUB, CCNA2, SLC35B4, SRSF7, THSD8, KCNMB4, EML4, PCF11, MRPS26, TUBG1, TXNL4A, POFUT2, SKA1, TP53I11, ZDHHC7, UBE2G1, FAM20B, UBE2A, APTX, AASDHPPT, TP53BP2, MND1, PSMC5, PLAC9,
NNT, NDFIP2, RAB8B, PDSS1, DTD1, HDGF, HCFC1, CIAPIN1, SNRPC, GIT2, CPA4, METTL5, NR6A1, PGK1, KIFC2, CDC20, XRCC6, ARHGEF18, TRAK2, ZNF584, DIMT1, TMSB4X, ZNF276, RAD54L2, TM7SF3,
EPB41L5, MTCH1, HMGN2, HNRNPC, NAA20, ACBD6, JSRP1, SRP19, TUG1, FSCN1, TNRC6B, DNAJC8, RBM22, HINT2, B4GALT3, PDIA3, LYRM1, TRIM35, GEMIN6, TSPYL5, CINP, MAT2A, DCBLD2, DDX11, GNPAT,
UNC45A, CYB5B, TUSC3, CYB5A, YWHAZ, TLE1, SEC11A, HTATSF1, PRPF19, C19orf53, SLC25A21, CAMK4, SLC39A14, WIPF2, SLF2, SLC25A4, DAND5, CCNQ, TAX1BP1, ZFP90, C5orf15, NMNAT1, FOXC1, USP7, ASS1,
FXN, FAM222B, USP54, LMAN1, FBXO2, CARD10, COG3, FRY, COMMD3-BMI1, ENOSF1, PEPD, TOR1AIP2, PCED1A, NDUFAF2, COXFA4, ASDURF, CENPI, BET1L, CCM2, MFAP1, PRAME, KCTD7, UTP14A, SAC3D1, DBF4,
CBFA2T2, IFNGR1, PHF12, NPIPB5, HOMER2, LMAN2, GKN1, ASMTL, FAM110A, CSNK2A2, TMEM248, RANBP3, MZT1, MDC1, PAFAH1B3, BICD1, GPC6, SRP9, ANKRD54, WDFY3, UTP18, GPATCH4, ANKIB1, TOP1, CXXC1,
ABCD4, C1GALT1, MAP4K5, RBM14-RBM4, ALKBH2, NPTN, CKAP2L, LGMN, MAP2K1, LIMA1, CLOCK, TELO2, ATP5PB, SLC35F5, IL11RA, YWHAH, EIF3K, GTPBP3, ATP11B, EIPR1, FEZ2, PARD3, KCNAB2, SNAPC1, MRPL16,
ZNF768, RABGAP1, PRKCI, HDHD5, OSGEP, ZFP91, NAXE, ALDH3A2, FAM91A1, PALLD, TAFA5, ABHD17B, CDK5, TIMM29, RIMKLB, TRPC4AP, SLAIN2, UQCRB, NDUFA10, MIB2, MPP2, NF2, CHMP4C, DNAJA2, C19orf44,
HIRA, POLR2J, USP32, SLC6A6, FOXF2, CCDC142, DPH2, CCNYL1, COMMD5, PFKM, MRPL17, TMEM225B, BBIP1, FHL2, TTF1, MSN, CIZ1, BHLHE40, URB2, DIS3L, TTC12, NGDN, POGZ, ANAPC11, FNDC4,
OAZ1, CDK4, SMAD3, YME1L1, PPIF, DDIAS, DAB2IP, SP100, HSD17B8, FURIN, PLEKHM1, DIAPH3, ZNF787, NDUFAF7, GRPEL1, RPS3A, SIRAL1, KRT80, BORCS7, DBT, NDUFAF6, ITPKC, PIMREG, VMA12, NDUFS6,
MTUS1, PPP1R15B, CTDSPL2, ZMYM3, KMT5B, NOP56, ZNF850, PCGF3, SRRT, JMJD8, PUM2, LDLR, PJA1, MAOA, MRPL40, CMPK1, RPS6KA1, CHCHD1, EEF1G, PREX1, RPF1, DLL3, NUDT5, SLC12A7, PHF21A,
NQO2, CLIP2, EID2B, MRPL57, RPL21, SYF2, CCT4, CDCA4, KIF18B, DMAC2, TMEM14B, HIF1A, LTA4H, BACE2, TIMM8A, TMEM201, FNTA, UBE2E3, ZNF518B, LMCD1, SSX2IP, DIP2A, CNOT12, HNRNPA0, C1orf52,
PDGFA, ELAC1, HMGB2, PPP6R3, IVNS1ABP, RARRES2, SMIM8, BAG3, GPBP1, NUP37, DYNC1I2, TIGAR, WHR1, FLCN, RRP1B, CWC27, PLSCR3, MROH6, RAD17, PLEKHA8, SBDS, ECHS1, NDUFB6, ACOT9, ACSF2,
SSR2, RPL4, COPG1, MED13L, FUNDC2, DAPK3, RIOK1, VRK2, MSH6, DMAC1, RDH14, VPS33A, IMMP1L, RTF2, AKAP8, URB1, ERRFI1, SUCLA2, PDE7A, DIDO1, PCBP1, RPL19, TOMM20, PRR14L, PRPS2,
DOC2A, TRA2B, TCF7L2, ZCWPW1, EPHA2, ERCC8, CCDC167, MYADM, LYSMD4, FBXO21, COQ8A, DENND5A, PIGG, ADORA2A, IL17RA, EMC1, ALS2, PDLIM4, HDHD2, NDUFA2, ANKRD17, NCOA4, GABBR2, BABAM1, THOC5,
LANCL1, TMEM237, TACC3, TRAPPC2, PSMC3IP, TMEM167A, SEL1L, CTPS1, ENDOG, PLEKHG2, GLI3, RYR1, GHITM, MED13, MPC2, RAB4A, CREB3L1, TASOR2, KLC1, CPE, KDELR2, VPS4B, C15orf61, AZIN2, EZH2,
LARP1, JDP2, PHF19, DYNC1H1, TVP23C-CDRT4, PRIM1, HNRNPM, ESPL1, NCAPG, NDRG2, HSPD1, UTP6, TIMM9, NOTCH2NLC, FAF1, PRPF31, IGSF8, BTG1, FAM193B, EXOC3, COL27A1, NFIX, ACBD7, ANXA1, DYNLL1,
TXLNA, RHNO1, SDCCAG8, SEC22A, CGREF1, NUCB2, SPTBN1, MYO10, SESN1, LRCH4, TIAM2, PPP4R3A, SEC61A2, FANCI, UBE2H, IMPA1, RPLP0, TAB2, TFAM, CENPF, METTL1, RAB35, TMED10, CHMP2B, DHX37,
MRPL18, MTA2, PRKAB2, NEUROD1, RPL27, GRSF1, DCP1B, METTL8, PNO1, GMEB1, LOXL4, POMT1, MRPS35, DOCK2, SF3B2, COL18A1, TMCO1, GTF2H3, CNOT9, TOMM5, MYPOP, PPP6R1, SLC2A10, CKAP5, ARMC1,
RPL35, NTAN1, DHDDS, EARS2, SLC30A7, CCNB1IP1, TGIF1, MRPS33, SFPQ, RPL22L1, IGF2BP2, STK17B, SYTL2, ZC4H2, LRRC42, SCO1, SMIM3, NF1, ARHGEF39, PSMD2, LSM6, LRPPRC, PDGFC, MED12, GCDH,
CCDC88B, ATP5F1E, DUSP9, CLUH, XPO7, DVL2, OIP5, EDN1, ICE2, SPATA24, MPLKIP, CPOX, PRIM2, SLC71A1, LUC7L2, WDR76, GATB, CDC123, ZNF106, HSP90AB1, TMEM33, ALKBH1, MEMO1, USP19, GPKOW,
ECT2, DLAT, GLE1, CSRP1, AGFG1, TXN2, ABHD6, RIN3, KANSL2, IFFO2, MORF4L2, ERVK3-1, PCYOX1, COPA, ARPC5L, SZRD1, PTPN12, NSD2, UFM1, ZSCAN25, MCM7, VSIG10, FKBP4, PHF8, MESD,
PANK2, HR, IKZF5, THG1L, ZNF689, TBC1D17, HSPA1B, AIFM2, EFNB3, SV2A, BTN3A2, PLEKHG3, KEAP1, SCAMP5, SP140L, GOPC, ELL, PIK3R4, ABHD2, SH3RF2, UBE2S, IMP4, KIAA0232, UBE2N, NISCH,
KRI1, MGST1, STOML2, TSPAN6, EXOSC7, AGA, MOV10, HEXD, HNRNPL, ALAD, ABCF1, MRPL47, ATF7IP, RARS2, TMEM161A, DCTPP1, SMARCC1, ULK1, NRIP1, VPS36, PRKAR2A, MMP19, PNPLA4, CNIH1, KRT81,
GPR39, C8orf76, CALM3, NAMPT, MIER2, MRPS17, DDX51, WFDC3, XRN2, KAT6A, ATP2A2, SUPT20H, LRRC8C, AEBP2, CTSV, WNK1, BORCS6, TONSL, MTCH2, NUP62, NSG1, CLCN3, ZNF174, ACTN1, PPP1R12C,
STAM2, HEBP2, SMC4, DDX27, KIAA1143, MOXD1, SPRYD3, EXOSC4, ORC4, TMEM79, ANKRD13B, UBB, D2HGDH, BLMH, BACH2, HSDL2, RBBP8, PHLDA3, CCDC3, IL13RA1, MTA3, ZNF687, SEPTIN7, RAB11FIP4, SWAP70,
G2E3, FGF21, UBXN4, USP48, C6orf62, RACGAP1, RHPN2, MYO5A, RBL2, PPHLN1, KIAA2013, TTC3, GPX3, TMEM255A, CDC5L, AURKA, TDP2, SERPINB6, GOLT1B, PTPN2, MSH5, ZNF696, BCKDHA, CHFR, DAB2,
GRIPAP1, TUFT1, GTPBP1, MAT2B, GBE1, RPL12, TICRR, TBC1D25, ING5, HRCT1, GALNT17, CHORDC1, IQGAP3, FLNC, CRIPT, LSM14B, ADGRB2, PCDHB13, ZNF251, PPP1CA, STON1, PYGL, ZW10, CCDC28A, WDR27,
LONP1, RORA, FKBP1B, USP6NL, RHOT2, DDX17, TNIP2, USP8, ANKRD52, C12orf76, COTL1, SMPDL3B, CDC6, DCAF12, ZFAND6, TRIM32, RPP14, KIF2C, RDH13, SLC25A12, LZTS1, SGO1, ANKHD1, LRRN2, NAP1L1,
UBE2Z, ZSWIM7, RAB43, CASP3, CAPZA2, MLLT10, ACAD8, SEC23A, GPC1, ZFR, PET117, SAMD1, TRAF3IP2, MBD5, YRDC, SRGAP2C, GNG5, INTS12, CDK19, NUTF2, UBP1, VPS26B, CDR2L, RAB11FIP3, BNC2,
SMCHD1, SLC39A11, NOC2L, COX7A2L, ITM2C, PGM2, TCEANC2, MLH3, REXO5, GDI1, ZNF618, GGTLC2, BORA, IFT22, HEMK2, ALMS1, CDK5RAP2, KLF13, ADD1, UBE2Q1, PPP1CB, RNF216, PRDM4, RCC1L, DSCC1,
LSMEM2, WDR82, KRABD4, FERMT2, FYN, PHLDB1, LSG1, SUMO1, NIPAL3, QDPR, UNC13B, GBA2, RTN3, IAH1, RPS6KB1, ZBED8L, ZIM3, MPP3, GPT2, NSD1, GINS3, LGALS3, STXBP1, STRADA, GPR107,
YKT6, LEPROT, COA3, XRCC1, EGR1, FAM47E-STBD1, EPC2, SWSAP1, RBM15, ACTR2, ARFRP1, SOX9, VDAC1, SAE1, NEIL1, TP53, IFT88, CRLF1, SRSF11, SFXN2, DRAP1, DEGS1, ZNF268, KLF6, LMAN2L,
NKTR

Set: OB-06-WW76_10uM
Dose=10uM, Roxatidine acetate, HRH2 antagonist targeting HRH2 (Novartis, 5105)
Link: https://pubchem.ncbi.nlm.nih.gov/compound/5105
